Organism: Mus musculus
Source: Enrichr library HDSigDB Mouse 2021
Set type: gene signatures collected for Huntington's disease research
Resource: https://www.hdinhd.org/

Genes (983):
Calr, Abcd3, Psmd2, Ppib, Aldoc, Nova1, Yme1l1, Cyfip1, Fip1l1, Snx5, Sf3b2, Arpc2, Ppp2ca, Ncan, Ptn, Oga, Cap1, Pcdh9, Kcnd2, Rap1gds1, Taldo1, Macf1, Jam2, Arhgap31, Spcs2,
Rpl7, Tuba1b, Cdc50a, Srsf5, Tmem263, Rpl9, Rnf13, Ywhab, Scg2, Wdr1, Pafah1b1, Dpysl2, Ipo5, Mtch2, Sel1l, Lrrtm3, Acly, Sdf4, Luc7l2, Lhfpl3, Nsd1, Hspa9, Zc3hav1, Sugt1, Jund,
Tmem33, Vxn, Mpzl1, Wdr26, Psmd12, Elovl5, Csnk1d, Actg1, Akr1a1, Plpp3, Agap1, Kcnip3, Slc1a1, Calm2, Cd164, Lrpap1, Nedd4, Gpm6b, Gtf3c2, Asah1, Stmn3, Snrnp200, P2ry12, Kank1, Ergic2,
Col1a2, Pank3, Zeb2, Sf3b1, Nasp, B2m, Hmgb1, Ss18, Itprid2, Olig1, Cox6b1, Mapre1, Zfp36l2, Mdm4, Tmem127, Ywhae, Wac, Hnrnph2, Aplp2, Prpf38b, Pttg1ip, Sema3d, Dpp6, Thrap3, Calm1,
Srsf2, Nav1, Armh4, Abca1, Adcyap1r1, Tor1aip2, Slc1a3, Eef1a1, Slc25a36, Fmnl2, Kif1a, Htra1, Cfl1, Ampd3, Dnm1l, Luzp2, Ddx3y, Tril, Sdha, Aco2, Tspan6, Psma3, Gria3, Kcnj10, Scn1a,
Bcat1, Prune2, Tspan3, Rab10, Dstn, Gad1, Cct3, Cst3, Eif4g2, Pcdh15, Psmb1, Snx27, Cttnbp2, Mdh2, Olfm2, Cnot2, Ywhaq, Arl6ip5, Ptprg, Jun, Ubr1, Gpcpd1, Serpine2, Tmed7, Tpi1,
Slc44a1, Ptp4a1, Ensa, Smarca2, Puf60, Prnp, Cspg5, Morf4l1, Vmp1, Atp6v0e2, Hsp90b1, Opcml, Nono, Hsp90aa1, Aamp, Glul, Arf4, Setd2, Srpk2, Dock1, Pcdh10, Gltp, Stt3b, Ppp1r16b, Sdcbp,
Rpl18a, Nsd3, Afap1l2, Herpud1, Tnrc6b, Nemf, Pcmtd2, Igf2, Dyrk1a, Rab14, Atf7ip, Cab39, Scg3, Cacng4, Csnk1a1, Abi2, Klf4, Foxn2, Fchsd2, Ppp3ca, Adam22, Usp24, Eef2, Nr1d1, Calu,
Rps6, Sema5a, Oaz1, Gria2, Rab2a, Pbx1, Pds5b, Sar1a, Hnrnpa2b1, Rpn1, mt-Nd4, Selenow, Prpf40a, Ppp1r15b, Tmed10, Ptma, Spp1, Adamts1, Agpat5, Pura, Birc6, Glyr1, Papola, Add1, Ppp2r5c,
Etv5, Enpp5, Chd1, Sec61a1, Set, Lims2, Omg, Uba1, Sptan1, Rpl3, Slc1a2, Serinc5, Neu4, Txndc16, Nalcn, Spire1, Kcnq1ot1, Usp3, Cct4, Rab6a, Nipsnap2, Eif2s1, Tram1, Tubb2b, Rbm39,
Fto, Sparc, Fam168a, Gpm6a, Sirt2, Clstn1, Rac1, Itgb8, Rps9, M6pr, Dennd5a, Myo10, Ssr1, Ptprd, Dync1i2, Dclk1, Pdgfra, Chst2, Eif3a, Hnrnpa1, Sub1, Myo5a, Marchf6, Apod, Mcl1,
Ndfip1, Sulf2, Rplp0, Ckb, Gosr2, Map1lc3b, Gab1, Hectd4, Son, Ppm1k, Hif1a, Ppp1cb, Maml2, Ctnna2, Hnrnpa3, Cct5, Cop1, Eif4e, S100a1, Hnrnpr, Ube2d3, Lonp2, St13, Syt11, Tm9sf2,
Ctnnb1, Adora1, Golga7, Xpr1, Mkln1, Ntrk3, Cdip1, Klf6, Sparcl1, Lamp2, Trib2, Lrrc4c, Calm3, Hnrnpu, Lgmn, Tcaf1, Tia1, Tnfrsf21, Lima1, Itgb1, Ivns1abp, Mmp16, Mier1, Arhgap21, Nisch,
Prkar1a, Ndrg2, Lrp1, Zcchc24, Tmsb4x, Aldoa, Shc4, Abcc5, Epn2, Myef2l, Prxl2a, Nmnat2, Smc3, Snx1, Slc38a3, Tgfa, Rpl15, Itm2a, Anp32e, Scrg1, Usp15, Chd9, Enc1, Eps8, Rpl22,
Rtn1, Ednrb, Mtss1, Kif1b, Abat, Ptcd3, Apc, Abhd2, Tpm1, Fam120a, Hnrnpl, Rasgrf1, Brinp3, Lrp4, Kmt2a, Ddx17, Lnx1, Xrn1, Usp34, Spry2, Cadm2, Arhgdia, Uqcrc2, Prrc2c, Rps27a,
Gabarap, Gpr155, Cmtm6, Hmgcr, Cnp, Lifr, Ntm, Arf1, Capzb, Atp6v1a, Septin7, Rev3l, Per3, Atp2b1, Dusp1, Cd81, P4ha1, Pllp, Tnr, Ppia, Srebf2, Msmo1, Atp6ap2, Ank3, Ostf1,
Tug1, Tasor, Zfp37, Gm2a, Brd8, Sh3d19, Cldnd1, Fabp7, Bcas1, Usp22, Ppig, Enpp2, Tmx4, Ywhaz, Enah, Chmp5, Chst11, Tecr, Pja2, Tax1bp1, Sbno1, Papss1, Prdx6, Golm2, Arl14ep,
Cntn1, Magi2, Tra2b, Ube2h, Wdfy3, Hnrnpc, Nptn, Atrx, Psmc3, Mark3, Aff4, Gtf2i, Luc7l, Btg1, Oat, Sdhb, Eif1b, Ssr3, Inpp5f, Map3k1, Hnrnph3, Chd7, Srsf10, Mrfap1, Gsn,
Eif4b, mt-Nd1, Eno1b, Spag9, Arl6ip1, Nap1l5, Nrxn1, Braf, Picalm, Rpl21, Plp1, Cct6a, Atp2a2, Ulk2, Txnrd1, H2az1, Kpna2, Brinp1, Xpo1, Hmgcs1, Cwc15, Clcn3, Dlgap1, Srsf3, Cdc42,
Pld3, Rpl5, Tcp1, Rbmx, Gpc5, Ptprs, Pgap1, Pcdh7, Atp6v1b2, Sox6, Cops4, Prpf39, Arid4b, Tsc22d2, Ddx5, Ddx39b, Pdia3, Tcf25, Dock10, Herc1, Ctsl, Chl1, Ddx1, Pdia6, Abce1,
Stard7, Ctsb, Id2, Rimklb, Srrm2, Plek, Srsf11, Ubc, Rbbp4, Rab31, Fam171b, Raf1, S100b, Vbp1, Cbx5, Ganab, Atxn7l3b, Tspan7, Hook3, Cnot9, Ugdh, Eif5, Nfib, Ppfibp1, Mapre2,
Etnk1, Atp9a, Dpysl3, Ewsr1, Caprin1, Gpr17, Copg1, Rtn3, Eef1b2, Poglut1, Zeb1, Dbi, Gprasp1, Ints10, Gps1, Celf2, Ankrd11, Pcm1, Vcan, Slc6a1, Ube2n, Jmjd1c, Map1b, Cav1, Mtrex,
mt-Nd2, Ttc3, Cct8, Tpm3, Hnrnpdl, Ncald, Cltc, Ptges3, mt-Nd6, Rbmxl1, Snx2, Hspd1, Asrgl1, Gnb1, Klhl5, Mon2, Kidins220, Dnajc10, Mtss2, Tnpo1, Vdac2, Dync1h1, Rasa3, Alcam, Tacc1,
Marcks, mt-Nd5, Cdh13, Tubb2a, Maged2, Laptm5, Egr1, Gpatch8, Psip1, Ddx3x, Eif4g3, Slitrk2, Fubp1, Zbtb20, Dscam, Pnn, Dock9, Rsrc2, Cdc42se2, Fth1, Skp1, Hmgn3, Lbr, Zmiz1, Ccnd2,
Itpr2, Arl8b, Atp6ap1, Stx12, Ddah1, Actr2, Itch, Lmbrd1, Tubb4a, Gmfb, Adam10, Anks1b, Calcrl, Pgrmc1, Rin2, Sez6l, Cnbp, Ctsa, Pias1, Gatm, Dmd, Fryl, Idh1, Rbm25, Pfn2,
Rrp1, Tmem100, Xylt1, Azin1, Il1rap, Top2b, Dnajc5, Bzw1, Fus, Serinc1, Wnk1, Srrm1, Hspa4, Dcaf8, Hspa8, Prdx3, Jam3, Csmd1, Snap25, Cyria, Ccser2, Ncor1, Dner, Ube3b, Pa2g4,
Itih5, Hexa, Mapk10, Csmd3, Vps35, Mapt, Nudt3, Eif3c, Adam9, Scin, Tsn, Slc38a2, Trim44, Fosb, Cxadr, Stat3, Gpsm2, Degs1l, Srek1, Amfr, Sat1, Kif3a, Plekhb1, Srsf7, Akap13,
Hsd17b4, Ppt1, Sox11, Sqle, Morf4l2, Septin2, Sppl2a, Pan3, Canx, Cyfip2, Spon1, Plppr5, Scarb2, Sec62, Rack1, Taf9b, Nr3c1, Rbm5, Rps3, Slc25a3, Maged1, Ldha, Btg2, Cask, Snx3,
Slc25a4, Nf1, Pid1, Slc25a5, Ube2b, Ctnnd2, Megf11, Rlbp1, Sptbn1, Gsk3b, Wbp2, Pnisr, Spry1, Anxa6, Rps14, Ilf3, Nlgn1, Slc22a17, Fbxo3, Ociad1, Gdi1, Actr3, Cd9, Gapdhrt2, Uggt1,
Tcf12, S100a16, Clk1, Tm9sf3, Ccni, Nckap1, Myt1, Brwd1, Srsf6, Selenof, Sh3bp4, Ubr5, Tmem132b, Hsbp1, Ctsd, Cadm1, Myh10, Nap1l1, Scg5, Ncam1, Rab11a, Scamp1, Csde1, Ankrd46, Nucleolin,
Hspa5, Thoc2l, Tmem255a, Tmem59, Rock1, Tmbim6, Tmed4, Atp5pb, Bclaf1, Lrp1b, Ptprf, Taok1, Tnik, Csl, Gng12, Fez1, Cnn3, Zwint, Etfdh, Actb, Itgav, Mmd2, Ogt, Ptprz1, Ppp6r3,
Ankrd28, Add3, Psat1, Ergic3, Setd5, Cspg4, Bcan, Ccdc50, Nbr1, Hsph1, Sod1, Atg12, Hnrnpa0, Atp6v0b, Selenok, Rps11, Lamp1, Tcf4, Ntrk2, Mycbp2, Nxph1, Tial1, Atxn10, Ank2, Pi4ka,
Ppp2r1a, Clu, Ypel5, Glud1, Arhgap12, Npm1, Rdx, Map4k4, Skil, Tsc22d1, Gria4, Pcdh17, Dazap2, Hnrnpd, Arglu1, Csf1r, Tspyl1, Cdh2, Rpl4, Mfge8, Capza2, Cnot4, Sfpq, Sgk1, Ran,
Gpld1, P4hb, Nktr, Septin11, Rufy3, Tuba1a, Arpp19, Dnm3, Rps5, Slc35f1, Pkm, Rad21, Zfr, U2surp, Gpr37l1, mt-Cytb, Scn3a, Erbb4, Tubb4b, Atp1a2, Ptbp2, Dnajc3, Clasp2, Copa, Matr3,
Fxyd6, Il6st, Ankrd17, Prdx2, Gapvd1, Ldhb, Ccdc88a, Fbxo7, Tpt1, Zc3h7a, Nrcam, Tank, Sh3bgrl, Prdx1, Psd3, Syncrip, Nhsl1, Fos, Tgoln2, Zranb2, Pde4b, Ckap5, F3, Cox4i1, Gdi2,
Ndrg3, Cdk4, Rpl14, Uqcrc1, Hp1bp3, Mau2, Spred1, Acsl3, Ppp1r9a, Mob4, Rbm26, Fry, Vapa, Dynll1, Tpp1, Cpsf6, Tmpo, Cnot6, Gpt2, Zmynd11, Rab18, Map2, Slc9d1, Slc5a3, Smu1,
Eif3e, Vezt, Rps4x, Rps6kb1, Eif1, Agfg1, Xist, Spin1, Lsamp, Kmt2c, Ncoa1, Cd47, Mfsd1, Dnaja1, Rassf2, Ywhag, Selenop, Hsp90ab1, Itm2b, Pnrc2, Usp5, Tmem176b, Reep3, Tra2a, Trip12,
Pcyox1, Cpe, Ghitm, Pigs, Sar1b, Nfia, Saraf, Prkacb, Rpn2, Lrrn1, Nav3, Hnrnph1, Cdc42bpa, Papolb, Kmt2e, Scfd1, Laptm4a, Actr10, Gng3, Naca, Ilf2, Psme4, Cct7, Malat1, Golt1b,
Wsb1, mt-Co1, Ubl3, Eif4a2, Pou3f3, Hsd17b12, Hnrnpk, Ubb, Rhoa, Slc22a23, Soat1, Ap2m1, Rtn4, Rpl10-ps3, Copb1, Pum2, Kifap3, Os9, Ptp4a2, Sgta, Rbbp6, Mdh1, Luc7l3, Edil3, Cd63,
Fam3c, Pabpc1, Sec22b, Psmd11, Epas1, Mcmbp, Hip1, Ccn1

Gene set: Top OPC-expressed Genes In Humans And Mice PMID29892006
Study: PMID:29892006
